BRD-K45145114
Homo sapiens, Harmonizome dataset LINCS L1000 CMAP Chemical Perturbation Consensus Signatures

Set type: small molecule perturbation
Association: gene-small molecule associations by differential expression of gene following small molecule perturbation
Measurement: gene expression by L1000 assay

Increased expression (66):
- PCDH11X (protocadherin 11 X-linked)
- CFDP1 (chromatin remodeling protein CFDP1)
- BNC2 (basonuclin zinc finger protein 2)
- UNC13A (unc-13 homolog A)
- LINC03124 (long independently transcribed non-coding RNA 3124)
- EPOR (erythropoietin receptor)
- FGG (fibrinogen gamma chain)
- PLAG1 (PLAG1 zinc finger)
- THAP11 (THAP domain containing 11)
- OR7E24 (olfactory receptor family 7 subfamily E member 24)
- CXCR1 (C-X-C motif chemokine receptor 1)
- IFT81 (intraflagellar transport 81)
- ZNF816 (zinc finger protein 816)
- CRNN (cornulin)
- LRRC17 (leucine rich repeat containing 17)
- KSR1 (kinase suppressor of ras 1)
- SIPA1L1 (signal induced proliferation associated 1 like 1)
- LZTS1 (leucine zipper tumor suppressor 1)
- AFG3L2 (AFG3 like matrix AAA peptidase subunit 2)
- PKIA (cAMP-dependent protein kinase inhibitor alpha)
- CEACAM4 (CEA cell adhesion molecule 4)
- ENPP1 (ectonucleotide pyrophosphatase/phosphodiesterase 1)
- SLC66A1 (solute carrier family 66 member 1)
- GRPR (gastrin releasing peptide receptor)
- ARHGEF38 (Rho guanine nucleotide exchange factor 38)
- GALNT10 (polypeptide N-acetylgalactosaminyltransferase 10)
- CRYGD (crystallin gamma D)
- ANKRD28 (ankyrin repeat domain 28)
- RFX3 (regulatory factor X3)
- BBOF1 (basal body orientation factor 1)
- MC2R (melanocortin 2 receptor)
- RET (ret proto-oncogene)
- IMPA2 (inositol monophosphatase 2)
- HHLA1 (HHLA1 neighbor of OC90)
- ATP7A (ATPase copper transporting alpha)
- FAM174B (family with sequence similarity 174 member B)
- RAD21L1 (RAD21 cohesin complex component like 1)
- LSM4 (LSM4 homolog, U6 small nuclear RNA and mRNA degradation associated)
- CEP43 (centrosomal protein 43)
- COL5A3 (collagen type V alpha 3 chain)
- ATP2C2 (ATPase secretory pathway Ca2+ transporting 2)
- PHF20L1 (PHD finger protein 20 like 1)
- FAM66D (family with sequence similarity 66 member D)
- TMPRSS11D (transmembrane serine protease 11D)
- HAT1 (histone acetyltransferase 1)
- PNMT (phenylethanolamine N-methyltransferase)
- CAST (calpastatin)
- PSMD4 (proteasome 26S subunit ubiquitin receptor, non-ATPase 4)
- SERPINB4 (serpin family B member 4)
- TSHZ2 (teashirt zinc finger homeobox 2)
- SH2D3C (SH2 domain containing 3C)
- DPAGT1 (dolichyl-phosphate N-acetylglucosaminephosphotransferase 1)
- PDP1 (pyruvate dehydrogenase phosphatase catalytic subunit 1)
- TGS1 (trimethylguanosine synthase 1)
- CFAP70 (cilia and flagella associated protein 70)
- TNFRSF13B (TNF receptor superfamily member 13B)
- ZNF432 (zinc finger protein 432)
- ADGRE1 (adhesion G protein-coupled receptor E1)
- TMED1 (transmembrane p24 trafficking protein 1)
- ARHGAP32 (Rho GTPase activating protein 32)
- FGB (fibrinogen beta chain)
- TYR (tyrosinase)
- NSUN7 (NOP2/Sun RNA methyltransferase family member 7)
- DDB1 (damage specific DNA binding protein 1)
- CYSLTR2 (cysteinyl leukotriene receptor 2)
- CEP83 (centrosomal protein 83)

Decreased expression (56):
DNM1L, PDHX, FGFR2, MAP2, TARBP1, ANKLE2, ADH5, HEXA, SLC3A1, CST3, TOR1A, PRKACB, SCRG1, GAB1, ITIH5, MARK1, SGSH, DUS1L, SH3GL2, CADM4, MAPK11, COL17A1, TMEM35A, PTCD3, BTBD3,
CADM3, GNAI1, MAPRE3, ARHGEF9, MOB3B, PLK1, AOC3, CAPRIN1, SEC14L4, COPB2, DYNC1I1, TMEM151B, ODAM, DENND1B, DEGS1, NDRG2, NOS2, MICALL2, GTF3C4, WASF3, NLGN3, SYNM, NHLH2, YARS2, HPRT1,
DCUN1D4, CSTF3, BMP6, NUDT4, IFRD2, CAMTA1
